Organism: Homo sapiens
Source: Harmonizome dataset Carcinogenome Chemical Perturbation Carcinogenicity Signatures
Set type: small molecule perturbation
Association: gene-small molecule perturbation associations by differential expression of gene following small molecule perturbation
Measurement: gene expression by L1000 assay

Increased expression (26):
STIMATE, E2F2, CCDC92, CARMIL1, MAPKAPK5, MAP7, MEF2C, CXCR4, GARRE1, SHB, CHEK2, IKBKE, INPP4B, MAMLD1, CIAO3, LCN2, GPATCH8, SNX7, C2CD2, KIFBP, PIH1D1, PRR15L, DIPK1A, CDK19, RRAGA,
PSMB8

Decreased expression (23):
- TLR4 (toll like receptor 4)
- CASP7 (caspase 7)
- ST6GALNAC2 (ST6 N-acetylgalactosaminide alpha-2,6-sialyltransferase 2)
- OXA1L (OXA1L mitochondrial inner membrane insertase)
- LRPAP1 (LDL receptor related protein associated protein 1)
- HERPUD1 (homocysteine inducible ER protein with ubiquitin like domain 1)
- GNAS (GNAS complex locus)
- DNTTIP2 (deoxynucleotidyltransferase terminal interacting protein 2)
- LOC124907782 (dual specificity protein phosphatase 22)
- STAT1 (signal transducer and activator of transcription 1)
- NR2F6 (nuclear receptor subfamily 2 group F member 6)
- DNAJA3 (DnaJ heat shock protein family (Hsp40) member A3)
- NCK1 (NCK adaptor protein 1)
- FABP5 (fatty acid binding protein 5)
- RHEB (Ras homolog, mTORC1 binding)
- LDHD (lactate dehydrogenase D)
- CAB39 (calcium binding protein 39)
- IARS2 (isoleucyl-tRNA synthetase 2, mitochondrial)
- HYOU1 (hypoxia up-regulated 1)
- PCNA (proliferating cell nuclear antigen)
- RNF167 (ring finger protein 167)
- TWF2 (twinfilin actin binding protein 2)
- RRP12 (ribosomal RNA processing 12 homolog)

Gene list: CRCGN009_HEPG2_24H:B23
tolbutamide 2.49 um perturbation at 24 h in HEPG2 (Carcinogenome)
